Gene set: BRD-K32827536_-666_A375_6.0_h_10.0_um
Species: Homo sapiens
Database: Harmonizome dataset LINCS L1000 CMAP Signatures of Differentially Expressed Genes for Small Molecules
Set type: small molecule perturbation
Association: gene-small molecule associations by differential expression of gene following small molecule perturbation
Measurement: gene expression by L1000 assay

Increased expression (18):
RHOBTB3, RHOB, BCL2A1, GSTA4, FCGR3B, IGFBP3, IL2RB, MCOLN1, CXCL1, CD59, TCN1, 1060P11.3, SLC27A2, CEMIP2, ANXA6, SORD, CYP1B1, ARPP19

Decreased expression (39):
FHL1, SPON1, TFPI2, ETS2, CD200, MAN1A1, PIK3CA, PLEKHM1, RGCC, FILIP1L, SCGB2A1, RGS5, APOB, PAPSS2, ADH1B, OLFM4, NT5E, TSPAN12, STS, IGL, C7, ARHGAP29, PLA2G4A, ADIRF, MAOB,
STC1, PTGIS, NPTX1, HDAC9, PCK1, GNG11, KRT8, DIPK1A, NR2F1, JCHAIN, FGFR3, JAG1, F2RL1, IGHM
